# ABT-199

Organism: Homo sapiens
Source: Enrichr library Proteomics Drug Atlas 2023
Set type: proteins whose abundance changes after treatment with a compound
Resource: https://www.nature.com/articles/s41587-022-01539-0

Up-regulated or higher (145):
ABCB8 ABHD4 ABHD5 ABRACL ADIPOR1 ADPRH AKNA ALAS1 ALPK3 AP5S1 ARL4A ATF6B ATG101 ATN1 B2M B3GALNT1 B4GALT2 BAK1 BCL2L1 BCLAF3 BCORL1 CASKIN1 CAV2 CBY1 CCDC112
CDC37 CDC42EP2 CDX2 CEP44 CFAP58 CGNL1 CNNM1 COMTD1 CYBA CYP27B1 DCAKD DCHS1 DDN DEAF1 DEPDC1B DESI1 DISP2 DUSP22 DUSP5 EHF FANCE FKTN FOXJ3 GATA2 GSTZ1
HEMK1 HFE HINFP HMGCR HMGN1 IER3IP1 IFRD1 JAK2 JMJD8 KIF1B KLF16 KLK6 LRFN4 LTBR MAFK MCL1 MCOLN2 MFAP3 MFAP3L MIEF1 MMP15 MSH5 MT1X MYH8 NABP2
NEB NEK2 NFATC3 ONECUT3 PAQR7 PBLD PDGFC PES1 PHETA1 PIGL PLEKHG1 PML POLH POLR1A POLR1B PPP1R11 PPP2R2D PRDM15 PRELID1 PRELID3B PXDN RASGRP2 RASSF1 RELB RETREG1
REV3L RFX7 RGN RNF41 RPS26 S100A2 SAXO6 SFR1 SH3YL1 SHLD2 SIVA1 SLC2A4RG SLC38A9 SLC39A3 SMPD1 STC2 STXBP6 SYT17 TDRD6 TEX30 TFAP2E TFR2 TIMM13 TMEM102 TMEM128
TMEM135 TMEM184C TMEM64 TPGS2 TRAFD1 TRIM15 TRIM7 TYSND1 ZCCHC10 ZFAND2A ZGRF1 ZNF304 ZNF34 ZNF431 ZNF440 ZNF558 ZNF579 ZNF581 ZNF696 ZNF711

Down-regulated or lower (148):
CYB5A, NOL3, C7, CSNK1A1L, FBXW2, SUPT4H1, CYB561, ALG14, BAD, ITPRIPL2, R3HDM4, KIZ, SARAF, TLCD4, ERBB3, SNRPF, UQCR10, CASP9, LPCAT3, NECTIN3, QPCTL, WSB2, TREX1, LMTK2, PARP16,
GHITM, BACH2, ZIC2, LIMCH1, HAL, MAPKBP1, SERGEF, STEAP1, E4F1, DPYSL2, RUFY3, NFE2L3, PTMA, MOSPD3, SLX4, ANKS6, TMC6, ABHD17B, ARSD, HECW1, NTSR1, AMPD1, ABCB1, ZNF814, MPND,
DUOX1, CYB5D2, CYBRD1, DGCR2, AMOT, POMGNT1, FTL, CYB5R4, TP53, FBXL2, REEP3, FN1, ZG16B, TMBIM6, SLCO4A1, RHOQ, FAM177A1, CSGALNACT2, ANKRD10, FAR1, NRM, TVP23C, ZFPM1, GGACT, SLC25A26,
NDUFAF6, AMACR, SEPTIN7, CTSV, RGS19, SNX15, SDHC, TDRKH, BBS9, CIB1, CUX1, MAGEA6, GON7, SELENOI, FCHSD1, REEP1, CELSR3, TMEM263, DTNA, PIK3CD, CYP51A1, TMC4, LRP10, TMSB10, ENDOG,
FADS1, CDC42SE2, METTL22, ABHD17C, IFITM3, HMOX1, CYCS, SLC6A9, CAT, CKM, DHRS13, LSM11, CRYM, CLGN, MTFR2, PEX26, TOR3A, NEU3, SC5D, KSR1, SLC4A11, MYH13, TTC9C, PIP4P2, SCG2,
KLF4, NOMO1, IL6ST, TMOD2, DUSP6, SELENOM, GFOD1, SLC61A1, NPW, ALG12, PTPRS, ENTPD4, EI24, AFAP1L1, ARSK, FADS3, TNNI3, GPRIN1, ZNF316, FRMPD3, AZGP1, PLEKHA6, FAM117A
